ORC6
Homo sapiens, Harmonizome dataset CM4AI KOLF21J CRISPRi Gene Perturbation Atlas

origin recognition complex, subunit 6. The origin recognition complex (ORC) is a highly conserved six subunit protein complex essential for the initiation of the DNA replication in eukaryotic cells. Studies in yeast demonstrated that ORC binds specifically to origins of replication and serves as a platform for the assembly of additional initiation factors such as Cdc6 and Mcm proteins. The protein encoded by this gene is a subunit of the ORC complex. Gene silencing studies with small interfering RNA demonstrated that this protein plays an essential role in coordinating chromosome replication and segregation with cytokinesis. [provided by RefSeq, Oct 2010] (NCBI Entrez Gene Database, 23594)

Set type: gene perturbation
Association: gene-gene perturbation associations by differential expression of gene A following perturbation of gene B
Measurement: gene expression by RNA-seq

Increased expression (200):
AGTR1 EPS8L3 ZFP57 UGT1A9 TM4SF1 UNC13C PNMA5 IQCJ SGPP2 PROB1 CX3CL1 CD200R1L CHADL OR52H1 SLC46A3 SLC46A2 LRRTM2 IGFL2 GNLY BSND ADAM32 LRRC55 ASB17 CELA1 CD68
FABP12 OCSTAMP PNOC DIO1 GRIN2C SULT6B1 MYO1G RGPD1 LCN15 DIRAS2 ADAD2 VAMP5 TGFB2 ARHGEF15 ADAMTSL5 BAAT ATF5 TDRD9 ZAP70 ABCC3 SPMAP2L CXCL13 FRG2C RSPH4A FCMR
LY6K IMPG2 VSIG8 SMC6 CNTFR IRAG2 MINDY4 DNAAF19 THSD8 CFAP97D2 RAMACL GNG5B CLEC20A H1-8 CCDC198 FAAP24 ATP2B3 CACNG2 MAGEB3 PCDHB12 EFHB SPMAP1 GUCA1C COL19A1 PLVAP
FER1L6 PLEKHG7 FAM124A MEOX1 KCNT1 MC1R FBXW11 TFEC PLEKHA6 MSX1 TMEM236 IDO2 CBLN3 ELF4 IER5L LAIR1 F2RL2 TRADD AGXT2 IL40 CLEC18C TEKT2 P2RX6 HMGCS2 GOLGA6D
CTAGE9 IL12A SPTBN5 CCL27 GAGE10 CLC CNTF AQP5 QNG1 KLK12 FBXO40 ESPNL ABI3 SP140L GBX2 FKBP1C PLA2G5 TEX29 GSDMA EFCAB12 MYLK4 TRIM7 CFAP47 CHRNA6 CHIT1
SLC4A1 MORN5 HTR1B PLAC8 COX7A2L ITGA8 PATE1 MMP14 ITIH4 PRR22 FLNC ICAM5 NKPD1 ZNF268 ZNF804B EPHB3 EMC7 CD180 RDH16 ACADL TNFSF4 RAB28 CCNO RERGL APOL6
LAMP3 THSD1 SNTN FXYD3 ANGPTL7 OIT3 LY6G5C THEM5 AGBL4 KBTBD12 TCL1A LZTFL1 BEX1 GADD45GIP1 TICAM1 MDM2 TMCC3 METTL2B POC1A RTF1 SPINT1 GON7 BOP1 NACC1 PYM1
BLOC1S1 STK32B ZNF213 ZNF135 RIPK2 PANK1 SNCB KLHL36 MSL3 MYO5B CNFN ICE2 CATSPERG MAP4K1 PTCD3 DDX46 CRYBG1 SYPL2 NDUFV2 SRP9 TSLIG3A ATPSCKMT KLK10 DHRS2 CAPN15

Decreased expression (109):
ZNF491, NOXO1, ANKRD34B, PINX1, SCOC, MIEF2, FGGY, PDLIM4, TOR4A, ZNF287, VWA5B1, RHOU, MIS12, ANKMY1, TMEM178B, PPIE, HLA-F, SSX2IP, PPP1R10, TINAGL1, CHST13, RAB38, RBMS2, KRT19, ACACB,
RAD52, MED22, METTL5, TMSB4X, ZCCHC24, HELZ2, VKORC1L1, PCNX4, TBC1D7-LOC100130357, ZNF774, SYT3, ZNRF1, MTHFS, GALNT9, STAC2, FGFR3, SNX6, MCU, ATP6AP2, GSG1L, ENTREP3, SGCB, ECT2, OCRL, SNX33,
NOL4, MUC4, CPT2, MAGEE1, SEL1L, HTRA3, GIPC3, TMEM151A, TEKTIP1, PRRT1, ERAS, AP4S1, PRKCA, ATP11B, FCGR2A, OGDHL, SPOCK2, SPMIP2, GFY, COIL, EDN1, PLCL1, AQP3, SLC7A9, CBX4,
SNX31, C2CD4B, MLIP, TDRD12, ZGLP1, INCA1, CASS4, ELL3, TXLNB, TTLL9, SLCO1B1, TIE1, SGCG, PTGER4, ADAMTS18, CORIN, MMP28, SFXN3, SNAP47, EEFSEC, SOX12, TEPSIN, AGPAT3, BRAT1, NPEPPS,
COX8A, MTMR12, PPP1R3E, PDGFRL, UBXN11, SPDYE21, CKAP2, MACROD1, SBNO1
